Organism: Homo sapiens
Source: Harmonizome dataset Carcinogenome Chemical Perturbation Carcinogenicity Signatures
Set type: small molecule perturbation
Association: gene-small molecule perturbation associations by differential expression of gene following small molecule perturbation
Measurement: gene expression by L1000 assay

Increased expression (64):
- SUV39H1 (SUV39H1 histone lysine methyltransferase)
- TLR4 (toll like receptor 4)
- SLC27A3 (solute carrier family 27 member 3)
- HLA-DRA (major histocompatibility complex, class II, DR alpha)
- PRR15L (proline rich 15 like)
- KDM5D (lysine demethylase 5D)
- COMP (cartilage oligomeric matrix protein)
- MARCHF1 (membrane associated ring-CH-type finger 1)
- CISD1 (CDGSH iron sulfur domain 1)
- COL11A1 (collagen type XI alpha 1 chain)
- EIF1AY (eukaryotic translation initiation factor 1A Y-linked)
- TLR8 (toll like receptor 8)
- METTL4 (methyltransferase 4, N6-adenosine)
- TXNL4B (thioredoxin like 4B)
- UBE2D1 (ubiquitin conjugating enzyme E2 D1)
- GHR (growth hormone receptor)
- MNDA (myeloid cell nuclear differentiation antigen)
- FPR2 (formyl peptide receptor 2)
- SLC37A4 (solute carrier family 37 member 4)
- MOK (MOK protein kinase)
- PTPRJ (protein tyrosine phosphatase receptor type J)
- TLR1 (toll like receptor 1)
- FFAR2 (free fatty acid receptor 2)
- CLEC4A (C-type lectin domain family 4 member A)
- HLA-DRB1 (major histocompatibility complex, class II, DR beta 1)
- DDX10 (DEAD-box helicase 10)
- USP9Y (ubiquitin specific peptidase 9 Y-linked)
- DDX3Y (DEAD-box helicase 3 Y-linked)
- UGDH (UDP-glucose 6-dehydrogenase)
- VASP (vasodilator stimulated phosphoprotein)
- FIS1 (fission, mitochondrial 1)
- TTC33 (tetratricopeptide repeat domain 33)
- ADAM9 (ADAM metallopeptidase domain 9)
- FCGR3B (Fc gamma receptor IIIb)
- XIAP (X-linked inhibitor of apoptosis)
- ZNF124 (zinc finger protein 124)
- PRR14L (proline rich 14 like)
- IFIT2 (interferon induced protein with tetratricopeptide repeats 2)
- GZMA (granzyme A)
- LDOC1 (LDOC1 regulator of NFKB signaling)
- HAUS3 (HAUS augmin like complex subunit 3)
- GPR65 (G protein-coupled receptor 65)
- CUL5 (cullin 5)
- ST8SIA4 (ST8 alpha-N-acetyl-neuraminide alpha-2,8-sialyltransferase 4)
- LILRA6 (leukocyte immunoglobulin like receptor A6)
- EDN1 (endothelin 1)
- SLC15A3 (solute carrier family 15 member 3)
- ITGAM (integrin subunit alpha M)
- LDAF1 (lipid droplet assembly factor 1)
- RNF19B (ring finger protein 19B)
- AOAH (acyloxyacyl hydrolase)
- TMEM176B (transmembrane protein 176B)
- SP2 (Sp2 transcription factor)
- IGSF6 (immunoglobulin superfamily member 6)
- ST6GALNAC5 (ST6 N-acetylgalactosaminide alpha-2,6-sialyltransferase 5)
- SLCO4C1 (solute carrier organic anion transporter family member 4C1)
- SPANXB1 (SPANX family member B1)
- HERC6 (HECT and RLD domain containing E3 ubiquitin protein ligase family member 6)
- GIMAP6 (GTPase, IMAP family member 6)
- CSF2RA (colony stimulating factor 2 receptor subunit alpha)
- CCR1 (C-C motif chemokine receptor 1)
- LY6G5C (lymphocyte antigen 6 family member G5C)
- GRK3 (G protein-coupled receptor kinase 3)
- ENOPH1 (enolase-phosphatase 1)

Decreased expression (35):
- TUBA4A (tubulin alpha 4a)
- ARFIP2 (ARF interacting protein 2)
- ETFB (electron transfer flavoprotein subunit beta)
- NAP1L4 (nucleosome assembly protein 1 like 4)
- GNAI2 (G protein subunit alpha i2)
- AKT1 (AKT serine/threonine kinase 1)
- DDB2 (damage specific DNA binding protein 2)
- PLOD3 (procollagen-lysine,2-oxoglutarate 5-dioxygenase 3)
- PLK1 (polo like kinase 1)
- GFUS (GDP-L-fucose synthase)
- RFC2 (replication factor C subunit 2)
- OXA1L (OXA1L mitochondrial inner membrane insertase)
- PAFAH1B3 (platelet activating factor acetylhydrolase 1b catalytic subunit 3)
- ALDH7A1 (aldehyde dehydrogenase 7 family member A1)
- NFKBIA (NFKB inhibitor alpha)
- PSMD2 (proteasome 26S subunit ubiquitin receptor, non-ATPase 2)
- C1QBP (complement C1q binding protein)
- LAMC2 (laminin subunit gamma 2)
- EEIG1 (estrogen-induced osteoclastogenesis regulator 1)
- KRT14 (keratin 14)
- SMC1A (structural maintenance of chromosomes 1A)
- DDIT4 (DNA damage inducible transcript 4)
- SDHB (succinate dehydrogenase complex iron sulfur subunit B)
- TNIP1 (TNFAIP3 interacting protein 1)
- FABP5 (fatty acid binding protein 5)
- VAT1 (vesicle amine transport 1)
- DNTTIP2 (deoxynucleotidyltransferase terminal interacting protein 2)
- EIF2B2 (eukaryotic translation initiation factor 2B subunit beta)
- UBA1 (ubiquitin like modifier activating enzyme 1)
- PLD2 (phospholipase D2)
- FGF17 (fibroblast growth factor 17)
- TKT (transketolase)
- PIH1D1 (PIH1 domain containing 1)
- GYS1 (glycogen synthase 1)
- TFDP1 (transcription factor Dp-1)

Gene list: CRCGN016_MCF10A.TP53.M_24H:N02
benzene 32.77 um perturbation at 24 h in MCF10A.TP53.M (Carcinogenome)
